BRD-K65182930_NVP-AUY922_HA1E_24_h_3.33_um
Homo sapiens, Harmonizome dataset LINCS L1000 CMAP Signatures of Differentially Expressed Genes for Small Molecules

Set type: small molecule perturbation
Association: gene-small molecule associations by differential expression of gene following small molecule perturbation
Measurement: gene expression by L1000 assay

Increased expression (84):
HEXIM1, COL3A1, C1orf54, CD163, TSPAN13, PFDN5, LTF, ZNF586, SLC5A3, KIF20A, CEBPD, PIK3R3, GNAL, LITAF, CCDC28A, CTSK, DENND2D, PENK, GBA3, EPHX1, HSPH1, C1QB, ESR1, B3GNT1, NFAT5,
HPGD, HSPD1, ASCL1, ADIRF, SCGB1D2, AURKA, ACKR3, TMEM97, RGS1, 1060P11.3, HAL, HSP90B1, PDZD8, AGR2, PTOV1, FGFR2, PCDH17, S100A12, FOXO4, ECHDC2, PTK2B, CHEK2, BAZ2B, TPBG, RCN1,
TBC1D8, DAPK1, YKT6, H2BC8, NARF, FXR1, RGS2, SLC39A8, RCAN2, WFS1, PROM1, RAPGEF2, S100A8, GOLGB1, BAG3, BBX, S100A9, PFKM, MUC5B, TBC1D15, BRD8, CITED2, PDCD6, DDIT4, LAMP3,
PLAAT3, GLUL, NNT, HSPA8, XCL1, TNNT1, LOC100272216, UBE2C, PCP4

Decreased expression (124):
- LOX (lysyl oxidase)
- IER3 (immediate early response 3)
- UPP1 (uridine phosphorylase 1)
- INSIG1 (insulin induced gene 1)
- PRSS2 (serine protease 2)
- BHLHE40 (basic helix-loop-helix family member e40)
- SERTAD2 (SERTA domain containing 2)
- NID1 (nidogen 1)
- TMEM158 (transmembrane protein 158)
- AKR1B10 (aldo-keto reductase family 1 member B10)
- BNIP3 (BCL2 interacting protein 3)
- RBP1 (retinol binding protein 1)
- PLAT (plasminogen activator, tissue type)
- KLF6 (KLF transcription factor 6)
- TMCC1 (transmembrane and coiled-coil domain family 1)
- CXCL14 (C-X-C motif chemokine ligand 14)
- EPHA2 (EPH receptor A2)
- LIF (LIF interleukin 6 family cytokine)
- SATB2 (SATB homeobox 2)
- AFP (alpha fetoprotein)
- PDLIM2 (PDZ and LIM domain 2)
- TAGLN2 (transgelin 2)
- FN1 (fibronectin 1)
- KLF10 (KLF transcription factor 10)
- PDGFA (platelet derived growth factor subunit A)
- COL1A1 (collagen type I alpha 1 chain)
- GADD45A (growth arrest and DNA damage inducible alpha)
- TNC (tenascin C)
- MARCKSL1 (MARCKS like 1)
- CYP1B1 (cytochrome P450 family 1 subfamily B member 1)
- IL32 (interleukin 32)
- COMP (cartilage oligomeric matrix protein)
- INHBA (inhibin subunit beta A)
- IGFBP3 (insulin like growth factor binding protein 3)
- DUOX2 (dual oxidase 2)
- NOP10 (NOP10 ribonucleoprotein)
- CCL2 (C-C motif chemokine ligand 2)
- COL6A2 (collagen type VI alpha 2 chain)
- ENC1 (ectodermal-neural cortex 1)
- RRS1 (regulator of ribosome synthesis 1)
- TAX1BP3 (Tax1 binding protein 3)
- AXL (AXL receptor tyrosine kinase)
- JCHAIN (joining chain of multimeric IgA and IgM)
- LMCD1 (LIM and cysteine rich domains 1)
- LGR5 (leucine rich repeat containing G protein-coupled receptor 5)
- CXCL8 (C-X-C motif chemokine ligand 8)
- AMDHD2 (amidohydrolase domain containing 2)
- WSB2 (WD repeat and SOCS box containing 2)
- NT5DC2 (5'-nucleotidase domain containing 2)
- PLAU (plasminogen activator, urokinase)
- TNFRSF12A (TNF receptor superfamily member 12A)
- PUS7 (pseudouridine synthase 7)
- DLX2 (distal-less homeobox 2)
- EGR1 (early growth response 1)
- PRKCA (protein kinase C alpha)
- DPYSL3 (dihydropyrimidinase like 3)
- ADGRG1 (adhesion G protein-coupled receptor G1)
- ANPEP (alanyl aminopeptidase, membrane)
- VSNL1 (visinin like 1)
- RFTN1 (raftlin, lipid raft linker 1)
- SERPINE1 (serpin family E member 1)
- PLAUR (plasminogen activator, urokinase receptor)
- PMEPA1 (prostate transmembrane protein, androgen induced 1)
- FABP7 (fatty acid binding protein 7)
- EMP1 (epithelial membrane protein 1)
- NRCAM (neuronal cell adhesion molecule)
- GATA6 (GATA binding protein 6)
- ID3 (inhibitor of DNA binding 3)
- SOX9 (SRY-box transcription factor 9)
- PTGER2 (prostaglandin E receptor 2)
- IGFBP1 (insulin like growth factor binding protein 1)
- LEF1 (lymphoid enhancer binding factor 1)
- BGN (biglycan)
- JAG1 (jagged canonical Notch ligand 1)
- TSPAN7 (tetraspanin 7)
- CFLAR (CASP8 and FADD like apoptosis regulator)
- ACTN1 (actinin alpha 1)
- FABP5 (fatty acid binding protein 5)
- TM4SF1 (transmembrane 4 L six family member 1)
- ALDH1A3 (aldehyde dehydrogenase 1 family member A3)
- FOSL1 (FOS like 1, AP-1 transcription factor subunit)
- CYTH1 (cytohesin 1)
- DENND5A (DENN domain containing 5A)
- EPHB2 (EPH receptor B2)
- CDH2 (cadherin 2)
- CEP170 (centrosomal protein 170)
- JUN (Jun proto-oncogene, AP-1 transcription factor subunit)
- MYC (MYC proto-oncogene, bHLH transcription factor)
- SNAI2 (snail family transcriptional repressor 2)
- HBEGF (heparin binding EGF like growth factor)
- GLIPR1 (GLI pathogenesis related 1)
- CD44 (CD44 molecule (IN blood group))
- HES1 (hes family bHLH transcription factor 1)
- MAP1B (microtubule associated protein 1B)
- DOK5 (docking protein 5)
- AKAP12 (A-kinase anchoring protein 12)
- SPHK1 (sphingosine kinase 1)
- SPINK2 (serine peptidase inhibitor Kazal type 2)
- PEA15 (proliferation and apoptosis adaptor protein 15)
- ADAM12 (ADAM metallopeptidase domain 12)
- SFRP1 (secreted frizzled related protein 1)
- KRCC1 (lysine rich coiled-coil 1)
- PHLDA1 (pleckstrin homology like domain family A member 1)
- POLD4 (DNA polymerase delta 4, accessory subunit)
- MMP7 (matrix metallopeptidase 7)
- AK4 (adenylate kinase 4)
- NEFL (neurofilament light chain)
- COL9A3 (collagen type IX alpha 3 chain)
- HMGA2 (high mobility group AT-hook 2)
- CYP1A1 (cytochrome P450 family 1 subfamily A member 1)
- NFKBIA (NFKB inhibitor alpha)
- KHDRBS3 (KH RNA binding domain containing, signal transduction associated 3)
- TGFBI (transforming growth factor beta induced)
- F2RL1 (F2R like trypsin receptor 1)
- GFPT2 (glutamine--fructose-6-phosphate transaminase 2)
- RRAS2 (RAS related 2)
- ITGA6 (integrin subunit alpha 6)
- DHRS2 (dehydrogenase/reductase 2)
- SERPINE2 (serpin family E member 2)
- PLAGL1 (PLAG1 like zinc finger 1)
- STK17A (serine/threonine kinase 17a)
- ELK3 (ETS transcription factor ELK3)
- VCAN (versican)
- PHLDA2 (pleckstrin homology like domain family A member 2)
